Gene set: GDI1
Organism: Homo sapiens
Source: Harmonizome dataset CM4AI KOLF21J CRISPRi Gene Perturbation Atlas
Set type: gene perturbation
Association: gene-gene perturbation associations by differential expression of gene A following perturbation of gene B
Measurement: gene expression by RNA-seq
GDP dissociation inhibitor 1. GDP dissociation inhibitors are proteins that regulate the GDP-GTP exchange reaction of members of the rab family, small GTP-binding proteins of the ras superfamily, that are involved in vesicular trafficking of molecules between cellular organelles. GDIs slow the rate of dissociation of GDP from rab proteins and release GDP from membrane-bound rabs. GDI1 is expressed primarily in neural and sensory tissues. Mutations in GDI1 have been linked to X-linked nonspecific mental retardation. [provided by RefSeq, Jul 2008] (NCBI Entrez Gene Database, 2664)

Increased expression (229):
VMO1, POM121L2, GAD1, TMEM132C, ANO3, TUBA8, CEBPE, TLR7, KCND1, HSPA1L, TAS1R2, HES2, ABHD15, ADAM29, TMC2, ANXA10, PTGFR, TYR, PCDHB12, PDCD1LG2, GABRA1, NTSR1, PLVAP, KHDRBS3, SLC6A7,
ZNF98, SLC22A14, P2RY2, MYO7B, GJA5, HMGCLL1, HLF, HNF4A, TAS2R9, GPR75, XPNPEP2, TAS2R3, FAM167A, WDR87, BSND, CIITA, CCL5, GJB3, PAX7, ARHGAP36, FOLR2, TNFSF10, MYOM2, BRINP2, CXorf65,
NRAP, SLC26A9, SERPINA11, CELF6, IL22RA2, OR51A7, TXNDC8, BTK, ZEB2, DCAF4L1, HGD, CXCL1, SPEGNB, STX11, FOXN4, TAF9B, LMNTD1, TFF2, PROC, GRAP, RTL1, GCSAM, F5, DNAAF1, ACER1,
CIMAP1D, MUCL3, CATSPERZ, ATP5MGL, FYB1, STYXL2, DEFB108B, ARX, DDC, LAT, GATA1, PNPLA1, SIM2, CACNA1S, MEOX2, ZSWIM7, GAPDHS, AKR1D1, VSX2, EDAR, FOXD1, RGS9BP, C1orf162, ADGRG1, PABPC1L2B,
ARHGAP15, VCX3A, CCR9, CDSN, GJD4, PRR18, C1QTNF9, SCN7A, TFEC, FAM153A, TPSG1, PLEKHN1, RORC, HSPB2, VWA3B, FOSB, TRADD, NUTM2B, POU3F3, DCAF8L2, PDZRN4, GLT6D1, TRPM8, TMEM45B, LY6G5C,
C8orf89, PAG1, PCDHGA7, STAB1, CCAR1, GOLGA6A, S100Z, S100A14, ADGRA1, SLC6A17, POF1B, C18orf63, BRDT, SLC6A13, APOC4, VAX1, ALDH3B2, CYS1, C22orf42, PSMA8, ALLC, DND1, RNASEL, LHX2, EFCAB12,
BMP5, IGIP, CRYGB, SOWAHB, ANKK1, WNT10B, EOMES, TEX26, RGPD3, TDRD9, GNAT3, NOBOX, TWIST1, SCNN1B, TRAPPC1, NOL12, HLA-DQA1, RP1, ABCB8, ITGB7, HNRNPUL1, TF, MYOZ2, ZNF648, LPO,
NLRP6, ANKRD53, TMEM52B, ZC2HC1B, NCKAP1L, EIF4ENIF1, N4BP2, STUM, UXS1, BTBD2, RPL37A, REDIC1, EHD4, OLAH, CPZ, CDCA7L, YBEY, LOXL4, EIF1AD, HES1, HTR1D, MYNN, MIMS1, ZNF669, RAD51AP2,
CDHR5, TMPRSS11D, DCUN1D1, MAGED2, PEA15, NEBL, TMEM107, SLC27A1, RPS7, GART, EPRS1, MARCHF1, ZNF71, TMEM50B, GVQW3, FHAD1, APPBP2, ADD1, HMOX2, EED, IFI27L1, YTHDF2, TNKS2, ZBTB37, ACTB,
EFEMP2, PFDN5, UCHL3, COG3

Decreased expression (99):
ADGRB2, CD200R1L, BCO2, MAMLD1, ANPEP, CXorf38, RBP5, COL6A3, CD38, C2CD2L, ZAN, CYP3A43, LECT2, PCDHGA11, INO80C, COLEC12, ZCCHC8, MYO7A, CRIP1, F2, LARP4, DIO1, LGALSL, CHRNB2, PCDHA3,
LOC107986837, PPFIA1, LEKR1, AMN, AGAP5, GPR68, TMOD3, NFYC, NYX, GDI1, C17orf114, AHRR, CSP2, ITGA10, CNGB3, TMEM51, NGEF, GC, CCDC74B, OR52N2, DGCR6, LRRIQ3, COX6A2, SLC2A7, RAP1GAP,
GPR161, TTC21A, ELAPOR2, SEPTIN7, PPP1R2, SIRT2, SREBF2, LRRC27, CMTM7, CRLF3, WFS1, TP73, PIK3IP1, BIVM, SPC25, ZFAT, URGCP, ZNF423, DEF6, TXLNA, RET, MYRFL, RHOV, GCK, ELAVL3,
PEX16, PEX2, NRAS, HDAC7, MEIS3, CMAS, MVD, DENND5A, NUTM2E, COL4A4, TAF1D, F13A1, HECW1, FLNC, RASD1, IRAG1, FCHSD2, GLB1L3, TESMIN, ZNF264, DNAH11, PCNX1, ADCK2, THNSL1
